Set: Genes Down-Regulated In Vehicle Treated PBMCs From Friedreich Ataxia Patients Vs Controls GSE30933
Species: Mus musculus
Database: Enrichr library HDSigDB Mouse 2021
Study: GSE30933
Set type: gene signatures collected for Huntington's disease research
Resource: https://www.hdinhd.org/

Genes (1215):
Txk, Plk1, Adnp, Cyld, Myl12b, Ubxn8, Cdkn2aip, Phf21a, Prim1, Mbnl1, Dyrk1a, Pbk, Usp38, Topbp1, Ccna2, Strbp, Zcchc7, Nop58, Polr2b, Khdrbs1, Prickle1, Ipcef1, Ung, Gfm1, Rictor,
Dr1, Psip1, Sde2, Bicral, Pdik1l, Morc4, Mtmr4, Dcaf13, Frmd3, Nfix, Ndufaf6, Map3k7, Sema4d, Ube2c, Pcmt1, Zc3hav1, Ldha, Hnrnpu, Brix1, Chd7, Gdi2, Angel2, Tpr, Eif3a, G2e3,
Scoc, Ctso, Cep120, Mrpl45, Mrps21, Dcp2, Psma5, Usp9y, Ank3, Cd55, Fbxo7, Ablim1, Gnl3, Dus4l, Birc6, Rbm45, G3bp1, Uri1, Gimap7, Cenpe, Cryz, Parn, Baz1a, Acbd3, Bub1b,
Mycn, Smarca2, Jazf1, Ypel5, Ube2q2, Cxcr5, Gtf3c3, Lclat1, Tmem245, E2f3, Pus7, Bclaf1, Radx, Tram1, Dctn4, Tmem200a, Tsen15, Tspan5, Pdpr, Dnm1l, Mrps10, Rbm34, Ift25, Ncoa6, Paip2,
Ube2v2, Lactb2, Dlgap5, Ago2, Marchf6, Irf4, Ppwd1, Atg5, Tex30, Rab6a, Rbx1, Rbbp4, Ttc27, Vma21, Cbfb, Brwd1, Tbc1d23, Amd1, Cnn3, Mtpn, Ubr5, Upf2, Slc30a9, Gne, Armcx2,
Hat1, Mrpl32, Cdc7, Bmyc, Golph3, Cmss1, Sp3, Irs1, Mtr, Bcl11a, Cwc25, Mitd1, Tshz2, Orc3, Lpin1, Mrpl3, Cd164, Cmpk1, Thap11, Nipbl, Pak2, Tfam, Cep350, Ywhaq, Sumo3,
Zfp37, Dusp8, Ankrd13a, Coq10b, Slc30a5, Magt1, Derl1, Bcl2, Zwint, Smndc1, Ube2t, Riox2, Fam162a, Anxa11, Usp9x, Stat1, Hddc2, Suclg2, Saal1, Gpn2, Nek1, Recql, Itch, Yeats4, Nfkbia,
Psma2, Commd2, Septin7, Tceal1, Dock9, Lmod3, Mrpl35, Frg1, Lztfl1, Ebna1bp2, Il2ra, Gpx7, Rsbn1, Papola, Parp1, Ddx47, Taf5l, Mrpl42, Piga, Ifrd1, Kpna3, Sel1l3, Serpine2, Slamf1, St6gal1,
Tbpl1, Efhb, Vbp1, Ncapg, Ccar1, Actn1, Trim38, Sfpq, Rfc4, Septin2, Nol7, Commd10, Fzd3, Ppat, Cep135, Rps6ka3, Uggt1, Osbpl10, Tamm41, Nbea, Edar, Rev1, Ndufaf5, Xpo1, Ndufb5,
Atg14, Med23, Bmpr2, Lrrfip1, Ltv1, Dnaaf2, Jam3, Snx4, Slc25a36, Saraf, Poglut3, Kpnb1, Bfar, Cdk1, Rnf144a, Nudcd2, Fam171a1, Csnk2a1, Hcfc1, Rapgef6, Rpl27a, Vamp2, Nucks1, Trappc10, Aunip,
Arhgap32, Mff, Skap1, Cox6c, Klf9, Bnip3, Arhgap15, Fbxo21, Lsm14a, Il2rb, Ofd1, Plag1, Tipin, Wdr82, Cep290, Cpne3, Rpf1, Angptl3, Noct, Nudt21, Chd1, Tmed5, Tmem135, Gorasp2, F2rl1,
Hnrnpa2b1, Setd6, Smg1, Nck2, Ptger4, Ift74, Tmem106c, Zbtb20, Map4, Exosc8, Denr, Fbxw7, Mdm4, Selenoh, Ndfip1, Nap1l1, Prdm8, Hdac2, Itgb1bp1, Birc3, Oip5, Ddx3x, Ncoa4, Phf14, Lef1,
Mettl9, Gimap4, Itgb3bp, Sfxn1, Aqp11, Cse1l, Plcl2, Psmd11, Dcun1d5, Rhoa, Nbn, Elf1, Epc1, Ep400, Hmgn1, Eaf2, Agtpbp1, Ceacam2, Ahrr, Serbp1, Ube2d3, Atmin, Tnpo1, Gmfg, Igip,
Parpbp, Klf12, Lcn12, Alkbh5, Tiprl, Crebbp, Dcun1d1, Syncrip, Bcl6, Syt15, Hnrnpr, Pitpnb, Marchf3, Cd3e, Cep70, Wdfy1, Gypc, Polq, Hpdl, Pycr1, Pdcd7, Lpxn, Poc1b, Dusp4, Rbm15,
Rims4, Ywhab, Ier3ip1, Patj, Trmt10c, Traf5, Cnot1, Taf15, Rnf149, Ccr7, Hmmr, Tspyl5, Mex3c, Xbp1, Anapc13, Ppp2ca, Ccl25, Themis, Foxp1, Zfand1, Fut8, Ccng1, Etnk1, Slc5a3, Taf4,
Lin54, Mcm8, Cebpz, Rbbp7, Zdhhc23, Sec11c, Nmd3, Mad2l1, Srbd1, Scyl3, Hnrnph3, Lin9, Selenof, Ift38, Srsf1, Paqr3, Fbxo33, Farsb, Usp13, St8sia1, Gbp2b, Arl6ip5, Ttc19, Galnt1, Eif3e,
Cyb5b, Lratd2, Gspt1, Gmnn, Prrc1, Col6a3, Ccdc69, R3hdm1, Ndfip2, Rab3gap1, Dtwd1, Vezf1, Gon7, Wdsub1, Ltb, Ado, Cul5, Arl4a, Per2, Pja2, Ngly1, Rpia, Mak16, Trim33, Ucp3,
H2az1, Dis3l, Vamp7, Pigc, Cabyr, Polr1f, Kbtbd8, Champ1, Zmym2, Psmb9, Pds5b, Galk2, Fyttd1, Stk26, Tent5c, Ndc1, Grpel2, Ptk2, Pcm1, Ppp4r3b, Igsf9b, Ptges3, Ppihl, Syne2, Flnb,
Ppid, Abcb10, Fundc1, Irak2, Gmcl1, Dhx15, Ranbp6, Mthfd2l, Arpc5, Otud4, Leprotl1, Msh6, Sall2, Gprasp3, Ggnbp2, Nkrf, Rdh11, Slc25a46, Tsen2, Nars2, Prps2, Dock8, Edem3, Socs4, Immt,
Rnf216, Cxcr4, Sgk3, Naca, Gpr155, Ubap2, Hacd4, Man2a1, Mrpl30, Rbm48, Snx16, Dazap2, Cct4, Coxfa4, Rcc1, Matr3, Ccdc59, Slc9b2, Kat6b, Rbmxl1, Top2a, Ccp110, Ssbp1, Med12, Cdc37l1,
Nup155, Nxt1, Cenpf, Arid1a, Sirt1, Chsy1, Strap, Ccn2, Vcpip1, Rrm1, Edrf1, Slc35b3, Nfatc1, Tmed7, Mettl14, Mtrex, Rb1cc1, Nsrp1, Mrs2, Pabpc4, Dnajc28, Sec62, Tnfrsf10b, Tra2b, Papolb,
Tcf12, Tpx2, Gatad2b, Mrpl11, Rpp40, Dock10, Pbdc1, Eif4g2, Marchf7, Riok1, Mcm4, Rab22a, Atad1, Ddx3y, Rpap2, Cdv3, Stag2, Cggbp1, Foxn2, Actr6, Itm2a, Ptma, Eif4a2, Mocs3, Bpnt2,
Ran, Rpl22, Map4k5, Ddias, Rtca, Set, Camk2g, Large1, Phip, Zmym4, Slc27a2, Thnsl1, Hnrnpf, Poglut1, E2f5, Srsf2, Cmc2, Gnpnat1, Htatsf1, Fbxo5, Scyl2, Lcmt2, Nusap1, Polr1b, Nup35,
Fam107b, Impa1, Cep55, Slc7a1, Fanci, Sbds, Uqcrh, Sapcd2, Bet1, Fancd2, Magee2, Rps6kb1, Aldh5a1, Smarcc1, Ryk, Nifk, Ttc3, Cdk12, Dpm1, Cpne1, Tfrc, Pno1, Pdcd4, Abcb7, Anapc16,
Trmt13, Ppp1r16b, Ccnd1, Lins1, Prkca, Fbxo11, Nup88, Pcna, Hacd2, Gorab, Rpl14, Rsu1, Itk, Utp6, Mrpl9, Psma4, Ube2e1, Tifa, Larp1b, Arl6ip1, Fam117b, Rfesd, Supv3l1, Cnot7, Arap2,
Rplp1rt, Rmnd5a, Gnas, Mcmbp, Aspm, Sltm, Sf3a1, Dkc1, Ube2j1, Galr2, Eif5a2, Glrx, Slc39a8, Pim1, Ss18l2, Sptan1, Vcp, Lmbrd1, Cdk6, Hspa9, Prkch, Taf1a, Nin, Thoc7, Rsf1,
Usp15, Smyd3, Ptbp2, Bbx, Tyms, Etfdh, Grap2, Tmem87a, Pphln1, Dact1, Arih1, F5, Mrpl51, Cct3, Meox1, Micu2, Rrn3, Cnih1, Slc16a10, Rnf114, Tdrd1, Trappc2b, Zxdb, Mpzl3, Eapp,
Rpa3, Fam216a, Dennd6a, Smad4, Enoph1, Akap11, Il1f10, Alg5, Hsf2, Eif2ak3, Exosc3, Layn, Helq, Rfc5, Cpsf6, Fam13b, Nmi, Dtx1, Hsph1, Srsf3, Nip7, Ints2, Utp15, Eid2b, Wtap,
Dcaf17, Ets1, Eif1b, Pmpcb, Rab2b, Ctnnal1, Kbtbd11, Ldhb, Pomp, Klhl2, Mrpl49, Zhx1, Hebp2, Jchain, Riok3, Mrps33, Eci3, Usp48, Tnpo3, Polr1c, Tcf3, Oxr1, Ccdc102a, Slc38a1, Nufip2,
Slx4ip, Mthfd2, Chd3, Ubqln2, Luc7l2, Npat, Pkd2, Nt5e, Gar1, Adgrg6, Rbm22, C1qbp, Pura, Pcnp, Spc25, Ppa1, Mrps6, Ugp2, Rxylt1, Gtpbp8, Tent4b, Tomm20, Cfap36, Sgpp1, Ptbp3,
Kyat3, Il17rb, Ppp1cc, Mib1, Asb7, Gpr171, Taok1, Psma3, Polr2c, Mrpl13, Cd33, Neto2, Riox1, Atp6v1g1, Synj2, Smc4, Cd47, Sugt1, Nr3c1, Snrpd1, Usp1, Rbmx, Ibtk, Ebf3, Slain1,
Auh, Rnaseh1, Mcm7, Zbtb33, Pcbd2, Dscc1, Ebf1, Adprm, Casd1, Cand1, Usp8, Atp23, Tm2d3, Ptprk, Klhdc2, Srpk1, Dtl, Mettl5, Gemin2, Arhgef3, Pik3r1, Tlk1, Mrpl50, Mrpl1, Dck,
Psmg1, Cd2ap, Trim44, Pdhx, Itgae, Pole3, Stk38l, Ikzf5, Exosc6, Srp72, Ahctf1, Cdc25a, Ube2g1, Myb, Dennd5b, Il12a, Rad54l, Abt1, Lsm1, Mkln1, Elp2, Dnaaf5, Mecr, Noa1, Slc25a12,
Cnih4, Cd44, Nab1, Kif2c, Ccdc71, Nop56, Rasgrp1, Ankrd17, Lonrf1, Cpox, Cdca7, Cct8, Nfx1, Prpf18, Hemk2, Hipk2, Gapvd1, Ltbp2, Twnk, Paics, Commd8, Elovl5, Cstf2, Morf4l1, Thap12,
Ankfy1, Stag1, Prg4, Zcchc12, Dynlt5, Eml4, Pum3, Net1, Nup160, Asf1a, Proser1, Vcf1, Trappc8, Zdhhc20, Bpnt1, Pdp1, Hnrnpdl, Rab28, Azi2, Cfap47, Mettl18, Smarce1, Atp2c1, Slc38a2, Lemd3,
Rps18, Mmadhc, Thoc1, Fancb, Hif1a, Larp7-ps, Pten, Ncbp2, Adtrp, Nipsnap2, Alg6, Ppcs, Osbpl8, Ociad2, Trit1, Malt1, Melk, Ube2k, Dnaja3, Stk39, Slc5a8, Pcf11, Rcl1, Hsdl2, Zbtb24,
Ccnd2, Sp4, Orc1, Glmn, Klf2, Erlec1, Mindy3, Smc2, Slc25a51, Zc3h12b, Psat1, Kif20a, Alpi, Slk, Sdad1, Zmynd11, Acvr1, Usp49, Ints10, Abi1, Fdft1, Pole2, Lamc1, Prmt9, Kif15,
Ankrd13c, Btg1, Tgif2, Lrr1, Pcgf5, Trrap, Snrpn, Eef1e1, Sub1, Pdss2, Setbp1, Pde3b, Bmi1, Clns1a, Epm2a, Coch, Cfl2, Mocs2, Prkcq, Timm17a, Cds1, Dusp12, Cdca2, Mettl25, Ndufab1,
Cytip, Lysmd1, Mpc2, Rfc2, Smc3, Timm21, Kctd20, Lsm5, Rab29, Stil, Fbxo2, Zfr, Ppp6c, Tmem183a, Lmo7, Stxbp5, Grpel1, Znhit6, Ube3c, Rnf141, Mrps28, C2cd5, Rab10, Rngtt, Cstf2t,
Cd82, Cwc27, Wee1, Arhgap12, Wdr77, Arid5b, Zbtb44, Rapgef1, Vrk1, Tapt1, Clint1, Myh10, Tcaf2, Pcgf6, Morc3, Pgm2l1, Gtf2a2, Zmat1, Lysmd2, Asxl2, Rac2, Ankrd12, Foxo1, Ints6, Grm2,
Rtraf, Suz12, Mindy1, Slmap, Zc3h8, Ssrp1, Trim37, Pan3, Trip12, Ercc6l, Nfe2l2, Armc1, Ppp2r2b, Wac, Dmac2l, Bach2, Psme1, Ubr7, Ascc3, Ppig, Asb1, Bzw2, Acat2, Aga, Cep20,
Sucla2, Rsbn1l, Psmd14, Nt5dc1, Abce1, Plekha1, Trip13, Dnaja2, Gpr174, Golt1b, Rdh10, Krcc1, Ccser2, Surf6, Prkra, Vps36, Jmjd1c, Tspyl1, Fkbp11, Erh, Fam217b, Fubp1, Ccnc, Usp47, Csnk1g3,
Laptm4b, Med4, Uchl5, Ncoa3, Prss23, Mis12, Slc39a14, Foxj3, Acadm, Bank1, Mapk6, Gpn1, Naa15, Mal, Rassf2, Rpgr, Plekhf2, Rbm18, Sephs1, Pde12, Znhit3, Psmd6, Trnt1, Cdc23, Ndufv2,
Acsm3, Tcp1, Map3k5, Rpusd4, Kat6a, Ube2h, Ints7, Lamtor3, Stambpl1, Cdc42se2, Cep83, Ccni, Msl3, Tcea3, Sco1, Cct6a, Aste1, Tubgcp4, Rpl34, Gtpbp4, Nap1l3, Tent4a, Enpp4, Phf23, Pdcd10,
Mapk1, Rrm2, Usp14, Kif2a, Etfrf1, Bloc1s5, Capza1, Ccne1, Cd28, Armcx5, L3mbtl3, Sf3b1, Sfmbt2, Aff3, Glo1, Rad54l2, Mrps17, Tyw2, Ddx46, Yrdc, Moap1, Nup205, Ccdc91, Dnajb14, Cdk14,
Ccnb2, Nipa1, Mcfd2, Zyg11b, Ttk, Stk17b, Metap2, Brd4, Cd247, Trmt10a, Dek, Zzz3, Hsp90aa1, Scaf4, Vdac2, Nt5c2, Rps6ka5, Sar1b, Srp14, Vps35, Cd79a, Plpp1, Kif14, Slc35a3, Chmp2b,
Tesl2, Ckap2l, Optn, Ube2n, Mycbp2, Mat2b, Gna13, Ppp2r5e, Add3, Nol11, Nae1, Lcor, Pitpnc1, Snx14, Rsl24d1, Stap1, Dlat, S1pr1, Ddx21, Ica1l, Snrk, Ttc33, Galnt13, Pkia, Hspa8,
Hoxb4, Myo1b, Psmc5, N4bp2l1, Plac8, Txndc9, Exo1, Rab21, Dock11, Bccip, Anln, Rpl37a, Klhl34, Cd27, Cav3, Itpr1, Stat5b, Cip2a, Chaf1b, Uap1, Hyal3, Cdkn3, Immp2l, Cenpa, Mcub,
Tatdn1, Ralgapa1, Mtdh, Spata13, Mfsd11, Ipp, Uso1, Rrp15, Golm2, Nfkbiz, Tmem154, Stip1, Fxr2, Lnx2, Pcmtd1
